Almonertinib (hydrochloride)_NCI-H661
Homo sapiens, Harmonizome dataset Tahoe Therapeutics Tahoe 100M Perturbation Atlas

Almonertinib (hydrochloride) perturbation in NCI-H661 cell line (Tahoe Therapeutics)

Set type: drug perturbation
Association: gene-drug perturbation associations by differential expression of gene following drug perturbation
Measurement: gene expression by RNA-seq

Increased expression (100):
- COL11A1 (collagen type XI alpha 1 chain)
- HSP90AB1 (heat shock protein 90 alpha family class B member 1)
- HSP90AA1 (heat shock protein 90 alpha family class A member 1)
- TOP2A (DNA topoisomerase II alpha)
- HNRNPA2B1 (heterogeneous nuclear ribonucleoprotein A2/B1)
- PFN1 (profilin 1)
- HSPD1 (heat shock protein family D (Hsp60) member 1)
- HDAC9 (histone deacetylase 9)
- PRRC2C (proline rich coiled-coil 2C)
- SNX6 (sorting nexin 6)
- POTEF (POTE ankyrin domain family member F)
- SRP54 (signal recognition particle 54)
- PABPC1 (poly(A) binding protein cytoplasmic 1)
- PSMA7 (proteasome 20S subunit alpha 7)
- ARL6IP1 (ARL6 interacting reticulophagy regulator 1)
- RPS2 (ribosomal protein S2)
- SEMA3C (semaphorin 3C)
- HNRNPU (heterogeneous nuclear ribonucleoprotein U)
- CALR (calreticulin)
- SUPT5H (SPT5 homolog, DSIF elongation factor subunit)
- GARS1 (glycyl-tRNA synthetase 1)
- ZC3HAV1 (zinc finger CCCH-type containing, antiviral 1)
- NUCKS1 (nuclear casein kinase and cyclin dependent kinase substrate 1)
- TRPS1 (transcriptional repressor GATA binding 1)
- PPP1R12A (protein phosphatase 1 regulatory subunit 12A)
- PCBP2 (poly(rC) binding protein 2)
- PRPF40A (pre-mRNA processing factor 40A)
- STAG2 (STAG2 cohesin complex component)
- ZC3H13 (zinc finger CCCH-type containing 13)
- SSB (small RNA binding exonuclease protection factor La)
- YBX1 (Y-box binding protein 1)
- DDX56 (DEAD-box helicase 56)
- FNDC3B (fibronectin type III domain containing 3B)
- HNRNPC (heterogeneous nuclear ribonucleoprotein C)
- RPS4X (ribosomal protein S4 X-linked)
- RPS12 (ribosomal protein S12)
- RDX (radixin)
- ZNF292 (zinc finger protein 292)
- CITED2 (Cbp/p300 interacting transactivator with ED-rich tail 2)
- MARCHF6 (membrane associated ring-CH-type finger 6)
- RSRC2 (arginine and serine rich coiled-coil 2)
- ANXA1 (annexin A1)
- SERINC1 (serine incorporator 1)
- CBX3 (chromobox 3)
- KIF1B (kinesin family member 1B)
- RPS3 (ribosomal protein S3)
- COXFA4 (cytochrome c oxidase associated subunit FA4)
- OLA1 (Obg like ATPase 1)
- KPNB1 (karyopherin subunit beta 1)
- TPM3 (tropomyosin 3)
- NOP58 (NOP58 ribonucleoprotein)
- GPC4 (glypican 4)
- DDX17 (DEAD-box helicase 17)
- LSM14A (LSM14A mRNA processing body assembly factor)
- TPR (translocated promoter region, nuclear basket protein)
- ARHGAP5 (Rho GTPase activating protein 5)
- APP (amyloid beta precursor protein)
- ANK2 (ankyrin 2)
- EIF4G2 (eukaryotic translation initiation factor 4 gamma 2)
- STAT1 (signal transducer and activator of transcription 1)
- CCT5 (chaperonin containing TCP1 subunit 5)
- SET (SET nuclear proto-oncogene)
- SOX2 (SRY-box transcription factor 2)
- ANP32A (acidic nuclear phosphoprotein 32 family member A)
- TMSB10 (thymosin beta 10)
- RPL36 (ribosomal protein L36)
- SAMD4B (sterile alpha motif domain containing 4B)
- PRP4K (pre-mRNA processing factor kinase PRP4K)
- CENPF (centromere protein F)
- SON (SON DNA and RNA binding protein)
- HNRNPR (heterogeneous nuclear ribonucleoprotein R)
- CTNNB1 (catenin beta 1)
- SRRM1 (serine and arginine repetitive matrix 1)
- MATR3 (matrin 3)
- NFE2L1 (NFE2 like bZIP transcription factor 1)
- TRIP11 (thyroid hormone receptor interactor 11)
- NR2F1 (nuclear receptor subfamily 2 group F member 1)
- CCDC88A (coiled-coil and HOOK domain protein 88A)
- MRPS30 (mitochondrial ribosomal protein S30)
- ROBO1 (roundabout guidance receptor 1)
- SNAPC1 (small nuclear RNA activating complex polypeptide 1)
- NPM1 (nucleophosmin 1)
- HSPA5 (heat shock protein family A (Hsp70) member 5)
- CSDE1 (cold shock domain containing E1)
- ANLN (anillin, actin binding protein)
- OSBPL6 (oxysterol binding protein like 6)
- HNRNPDL (heterogeneous nuclear ribonucleoprotein D like)
- BCLAF1 (BCL2 associated transcription factor 1)
- PDIA4 (protein disulfide isomerase family A member 4)
- CCPG1 (cell cycle progression 1)
- EEF2 (eukaryotic translation elongation factor 2)
- RANBP9 (RAN binding protein 9)
- TPX2 (TPX2 microtubule nucleation factor)
- LYPLA1 (lysophospholipase 1)
- EP400 (E1A binding protein p400)
- LRPPRC (leucine rich pentatricopeptide repeat containing)
- SF3B1 (splicing factor 3b subunit 1)
- EIF3E (eukaryotic translation initiation factor 3 subunit E)
- RB1CC1 (RB1 inducible coiled-coil 1)
- PDIA3 (protein disulfide isomerase family A member 3)

Decreased expression (100):
CTNNA2, ERBB4, PTMA, GPC3, CADM2, CTNNA3, PCDH9, HSP90B1, GALNTL6, CDH10, PHIP, PCDH7, MED13L, GAPDH, HCN1, RBMS3, H1-0, ADGRV1, ZFAND3, CAVIN1, RPS16, SLIT2, MDK, ST13, RPL31,
PGAP1, TMTC2, PARD3B, S100A10, AHNAK, PDLIM5, ADNP, AKAP12, PDE4D, LUC7L3, SRGAP1, DLG1, WSB1, ANKRD12, ARID4B, RPL37, UACA, MEIS2, IQGAP1, PRR16, BMPR2, TENM3, MAP4K4, AGAP1, SQSTM1,
HMCN1, MAP4, FNDC3A, LRRC4C, PKM, SLC2A3, URI1, OGA, ARID2, SLC30A8, TRPC4AP, VPS13D, FOXO3, SHROOM3, FST, BHLHE40, PARD3, MTCL1, NAP1L4, PCDH17, ASPH, FNBP1, SMURF2, KMT2C, MED12L,
SORBS2, CDH6, JMJD1C, USP9X, FMNL2, ATXN1, GAB2, NF1, ZNF217, NSD3, WDR33, ZSWIM6, RPL38, ATP11A, RPS10, RPL34, NPAS3, TBC1D5, BACH2, SMIM44, SLC38A1, LMO7, GNAS, APOE, PDS5A
